Organism: Homo sapiens
Source: Enrichr library LINCS L1000 Chem Pert
Set type: genes differentially expressed after treatment with a drug or compound
Resource: https://clue.io/

Up-regulated or higher (100):
ADH5, BIRC2, ARL2BP, CYP51A1, NRF1, ZNHIT3, ZNF783, ZNF93, MTERF3, ATG10, ALDH2, ZNHIT1, CBX3, PMPCA, ARIH1, ASMT, ZZEF1, PTGDR, GPATCH1, ERG, DNAJC6, PNLIPRP2, CCNA1, DENR, CCDC81,
CLEC4M, ZYX, HEATR1, DCAF11, APBA1, ZPBP, SLC14A2, MTMR7, ALG12, BBX, CCT8L2, ASAP3, CASP10, CLDN7, HEMK1, CDK4, ATP13A1, ZNF839, NPBWR2, CD6, ZNF787, ZNF84, ACTG1, ZNRF4, EPOR,
CAPRIN1, NR2F6, ATP6V0E1, FBXL12, SNCA, ST3GAL6, CDC14A, ZNF79, ZP2, ZNF862, ADCY2, B9D2, DKK3, CAP2, DDB2, AKT3, KIF18B, PLCB3, ZRSR2, CD84, GULP1, HACL2, ZNHIT6, CCZ1, NCR3,
BCR, LPCAT4, RARB, ITGB3, CDK6, POLR1HASP, AGRN, APOE, ZSCAN12, ZSCAN16, BMP3, ATP2B1, ART3, FZD1, DMWD, DLEC1, BMP10, RFX5, ALDH4A1, PTK2B, CLDN15, ITGB5, C1orf35, ZNHIT2, HMGA2

Down-regulated or lower (52):
- API5 (apoptosis inhibitor 5)
- NOC2L (NOC2 like nucleolar associated transcriptional repressor)
- NFIB (nuclear factor I B)
- HTR3A (5-hydroxytryptamine receptor 3A)
- CLN3 (CLN3 lysosomal/endosomal transmembrane protein, battenin)
- IGFALS (insulin like growth factor binding protein acid labile subunit)
- SPICE1 (spindle and centriole associated protein 1)
- EP300 (EP300 lysine acetyltransferase)
- MELK (maternal embryonic leucine zipper kinase)
- NAXD (NAD(P)HX dehydratase)
- MFNG (MFNG O-fucosylpeptide 3-beta-N-acetylglucosaminyltransferase)
- GYG2 (glycogenin 2)
- ACBD3 (acyl-CoA binding domain containing 3)
- TMED10 (transmembrane p24 trafficking protein 10)
- LILRB3 (leukocyte immunoglobulin like receptor B3)
- EID1 (EP300 interacting inhibitor of differentiation 1)
- RPAP1 (RNA polymerase II associated protein 1)
- COPS8 (COP9 signalosome subunit 8)
- ZNF586 (zinc finger protein 586)
- IGFBP2 (insulin like growth factor binding protein 2)
- KRT4 (keratin 4)
- COPS7B (COP9 signalosome subunit 7B)
- RNH1 (ribonuclease/angiogenin inhibitor 1)
- DYRK1B (dual specificity tyrosine phosphorylation regulated kinase 1B)
- CENPC (centromere protein C)
- DSG2 (desmoglein 2)
- CDKL3 (cyclin dependent kinase like 3)
- IL16 (interleukin 16)
- IGF2R (insulin like growth factor 2 receptor)
- TXNRD1 (thioredoxin reductase 1)
- CEP97 (centrosomal protein 97)
- HAX1 (HCLS1 associated protein X-1)
- ADAMTS7 (ADAM metallopeptidase with thrombospondin type 1 motif 7)
- MYC (MYC proto-oncogene, bHLH transcription factor)
- CASKIN2 (CASK interacting protein 2)
- KCNK15 (potassium two pore domain channel subfamily K member 15)
- CD300A (CD300a molecule)
- OXCT1 (3-oxoacid CoA-transferase 1)
- BNC2 (basonuclin zinc finger protein 2)
- COPZ1 (coat protein complex I subunit zeta 1)
- DVL1 (dishevelled segment polarity protein 1)
- PI3 (peptidase inhibitor 3)
- CHL1 (cell adhesion molecule L1 like)
- ABCG1 (ATP binding cassette subfamily G member 1)
- NOTCH2 (notch receptor 2)
- ADAM17 (ADAM metallopeptidase domain 17)
- LOC100508797
- CD81 (CD81 molecule)
- TMEM109 (transmembrane protein 109)
- ATP5MJ (ATP synthase membrane subunit j)
- CRB1 (crumbs cell polarity complex component 1)
- SNX6 (sorting nexin 6)

Gene list: CPC006 NCIH2073 6H-importazole-60.0
